Organism: Homo sapiens
Source: Harmonizome dataset Tahoe Therapeutics Tahoe 100M Perturbation Atlas
Set type: drug perturbation
Association: gene-drug perturbation associations by differential expression of gene following drug perturbation
Measurement: gene expression by RNA-seq

Increased expression (100):
DST, EEF2, SOD2, HSP90AB1, SEMA3C, MACF1, ASAP1, HSPA8, PODXL, GBE1, RUNX1, DNAJC5, APP, LOC112694756, MYH9, PLK2, TP63, DYNC1H1, TRIO, PABPC1, EIF4G1, CMIP, PLEC, EEF1A1, HUWE1,
RACK1, MGAT5, PSD3, HSP90AA1, WNK1, PTPRF, IMMP2L, RPS10, RPS12, MB21D2, PRKDC, ADAR, NONO, COL5A2, ABTB2, CEP250, HIVEP2, EIF4A2, HNRNPU, PRRC2C, KCNMA1, PYGL, CFLAR, GPHN, TNS3,
TNFAIP2, YWHAE, TCOF1, RNF213, RPS3, SET, NFKBIA, ANXA1, EIF4G3, PRRC2A, BIRC3, ANK2, ZBTB38, UBE2G2, ADARB1, SRRM2, RPL38, NPAS2, VPS13C, HNRNPA1, IQCJ-SCHIP1, EGFR, CFB, HDAC9, ACACA,
CANX, KRT18, VEGFA, OAS3, HSPD1, DPYSL2, FAT1, UBA1, NOLC1, SLC5A3, ARFGEF3, WARS1, RPL3, CLIP1, MTCL1, INTS6, TTC3, AEBP2, RSAD2, TGM2, EREG, DICER1, HOOK2, TNIP1, AGAP1

Decreased expression (100):
VIM TMSB10 MT2A PTMA GAPDH POTEF EGR1 GPRC5A ERO1A IL1RAPL1 HSP90B1 HMGA1 RAI1 TM4SF1 SLC38A2 SRGAP1 JMJD1C FTL GCLM NUCKS1 TOP1 SRGN MT1E RTN4 SERPINA3
SLC4A7 RPL35A TMEM41B MAP1LC3B HSPA5 SMURF2 ITGB1 ANKRD12 RAB7A IFITM1 RPS6 BRWD1 WASF2 TNFRSF6B ZMYND8 CENPF ZFP36L1 RBM25 ARID4B KHDRBS1 FOSL1 S100A6 LRRFIP1 TPT1 TPM4
MYADM FBXO11 RPS19 WSB1 DEK SEMA3A VMP1 RPLP2 SMURF1 TMSB4X CCNL1 TXNRD1 SBF2 RABGEF1 PTK2 LGALS3 PTPN12 GNAS PNISR ADAM17 CCDC91 ANKIB1 NFAT5 GATAD2B SMC4
ZNF292 MYL12A KIAA1958 MNAT1 KDM2A UBC S100A9 RPS24 RPL39 IGF2BP3 DPH6 PAFAH1B1 TUBA1B RBPJ ATRX RB1CC1 HLA-A RPLP1 EXOC4 SDK1 SLC38A1 BSG AKAP9 PAN3 TRA2A

Set: TAK-733_MIA PaCa-2
TAK-733 perturbation in MIA PaCa-2 cell line (Tahoe Therapeutics)
